Dmd Deficiency mouse GSE897 sample 911
Mus musculus, Enrichr library Gene Perturbations from GEO

Study: GSE897
Set type: genes differentially expressed after knockdown, knockout, mutation or overexpression of the named gene
Resource: http://www.ncbi.nlm.nih.gov/geo/

Up-regulated or higher (318):
Arpc2, Copb2, Cav3, Bin1, Tmem176b, Tubb6, Tmem119, S100a11, Macf1, Plk3, Pigt, Dscaml1, Fbln2, Myadm, Col4a2, Nnt, Rcan1, Bgn, Arl2bp, Hspb8, Pttg1ip, Mt2, Myl2, Limk1, Rpl13,
Serpinh1, Serpinb6a, Tmsb4x, Itgb1, Arhgdia, Trp53inp2, Rflnb, Ank1, Tbc1d10a, Tubb5, C1qb, Acta2, Myh7, Hspa5, Msrb1, Rps23, Septin9, Tmem259, Oaz1-ps, Tmsb10, U2af2, Tspo, Tspan9, Maged2, Fto,
H2-Ab1, H3f3b, Nisch, Rela, Nav2, Hspg2, Azin1, Lyz2, Rps26, Des, S100a13, Clic4, Nomo1, Actr3, Spg21, Ifitm3, Myl1, Casq1, Bud31, Reep5, Plpp1, Ckb, Ccl2, H6pd, Esd,
Cavin1, Cfl1, Ftl1-ps2, Lsp1, Hif1a, Pcbp1, Rpl22l1, Lgals3, Hrc, Eif3k, Cebpa, Ankrd1, Ccl9, Smdt1, Cox6a1, Tuba1c, Aldoa, S100a4, Slc38a4, Serpina3n, Cdkn1c, Ddb1, Plp2, Igsf10, Eln,
Ly6a, Surf4, H2-Q7, Anxa1, Prkaca, Timp1, Rps18-ps6, Cyb5r3, Pomp, H2-Aa, Sypl2, Mt1, Fn1, Tpm3, Actc1, Mir686, Snrp1c-ps2, Emp1, Col15a1, Cd99, Pltp, Spp1, Cd74, Akr1a1, Nutf2,
Epn1, Atp2a2, Tuba1b, Acta1, Ndufb3, Cox7c, Cd93, Lgmn, Col6a1, Rrad, Sprr2e, Tnnc1, Crip1, Tagln2, Arf5, Ppp1r18, Gm10221, Lmna, H2-D1, Eno1b, Ppia, Aopep, Kdg4, Mgp, Tnni1,
Calm2, Psap, Pdlim1, Tnnt1, Cog6, Lgals1, Pgk1, Sft2d1, Rps7, Tfrc, Ppp2r1a, Ociad1, Rps3, Hmox1, Map1lc3a, Col6a3, Hmgn1, Atp1b3, Atp6v0c, Pcdha12, Igf2, Ctss, Ifi27, Col1a1, Dnaaf10,
Tuba1a, Atp5po, Capns1, Fhl1, Capn1, Basp1, Rnasek, Gapdh, Dap, Myl3, Tmem129, Gltp, Apoe, Ly6c1, Cd63, Ldha, Tnfaip2, Ly6e, Actg2, Mybph, Arl6ip5, Gm6570, Lum, Dynll1, Fstl1,
Gpx4, Marcks, Cox7a2, Myl12a, B2m, Aamdc, Cdc42, 2610042L04Rik, Tln1, Atox1, Rps15a, Rbm3, Myod1, Rpl5, Sf3a2, Rps10, Rps11, Jund, Hcfc1r1, H2-Eb1, Cacng1, Anxa2, Ca3, Peg3, Rhoc,
Trappc2l, Twf2, Prss23, Ltbp4, Polr2a, Gstp1, Pdk4, Col5a1, C1qa, Mpp1, Cfd, Stom, Tspan7, Eng, Rpl28, Xirp1, Mcrip1, Pcolce, Cstb, Txn2, Eef1a1, Cdh5, Brk1, Angptl2, Actg1,
Eid1, Hint1, Col3a1, Col4a1, Col5a2, Gm10845, Rpl3, H2-K2, H19, Sgta, Cd55b, Rpl19, Col1a2, Laptm4a, Septin7, Dag1, Mmp14, Col6a2, Fndc1, Psmb6, Anxa5, Ap1s1, Rpl10, Mcam, Lrp1,
Rpl6, Vasp, Rpl18, Rps16-ps2, Uqcrb, Ankrd2, Hap1, Vcl, Myl4, Rpl36, Rps27a, Ptms, C1qc, Gamt, Itm2a, Sparc, Myl12b, Laptm5, Mylpf, Immt, Wdr1, Rpl7a, Fscn1, Ctsb, Actb,
Pvalb, Rpl34, Msn, Rpl41, Rnf10, Rps28, Stbd1, Inpp4a, Postn, Gnai2, Trak1, Ywhaz, S100a6, Dpf2, Gpd1, Cd55, Sod3, Tubb2a

Down-regulated or lower (282):
Nudt4, Coq10a, Ptp4a3, Aqp1, Cox7b, Gpcpd1, Gadd45g, Ryr1, Adss1, Gpi1, Bsg, Pdhb, Glrx3, Hnrnpdl, Ckmt2, Ccdc6, Myh4, Sar1a, Kpna3, Slc12a2, Ccng1, Fem1a, Vamp5, Rhoq, Mrpl51,
Tnnt3, Aldh1a1, Sos2, Psme4, Pxmp2, Vdac3, Chmp4b, Rnf11, Slc2a4, Eprs1, Fh1, Cebpd, Rtn4, Eif4a2, Apba3, Ndufb9, Mdh2, Sdha, H1f2, Zmynd11, Ndufab1, Pde4dip, Gaa, Ndufs2, Ube2g1,
Bpgm, GM19558, Ramp1, Mb, Entpd4, Anapc5, Uqcr11, Myom1, Nfkbib, Chchd3, Abcb4, Acadm, Mtch2, Isca1, Ubl3, Rps24, Cs, Pygm, Atp5f1a, Ndufs1, Mef2d, Golga4, Smyd1, Pfn2, Sod1,
Mllt3, Ppp3ca, Psmd4, Pttg1, Rsrp1, Csde1, Ank, Fyttd1, Anp32e, Rnf167, Ndrg2, Ogdh, Ubb, Tob1, Slc25a4, Rab7, Lpl, Nfic, Gatd3a, Timm23, Park7, Hba-a2, Nrap, Cib2, Paip2b,
Rps5, Srpra, Cd24a, Morf4l1, Atl2, Rmnd5a, Klhl21, Dyrk1a, Uqcrc1, Gm14326, Cebpb, Sun2, Abcc9, Pptc7, Hba-a1, Pfkm, Ube2r2, Oxct1, Fam120a, Ldb3, Atp5mk, Kif1c, Chchd10, Cab39, Pnpla2,
Gsn, Sucla2, Gstk1, Etfa, Nek7, Phtf2, Smpdl3a, Ak1, Aimp1, Ube2b, Phlda3, Cisd1, Polr2l, Strn3, Usp24, Ndufv1, Xpr1, Cul3, Mgst3, Tradd, Agl, Cycs, Ilrun, Sdhb, Retreg1,
Ube2d3, Mstn, Ndufb2, Ubr4, GM20341, Crat, Tnks2, Sgk1, Ndufs6, Ddit4, Sprr1b, Ptp4a1, Acaa2, Sqstm1, Mfn1, Gsk3a, Prdx3, Clip4, Hadhb, Slc25a20, Rps6, Plin4, Hbb-b2, Me1, Atp1a2,
Inmt, Mrpl30, Amd2, Ywhag, Ndufb10, Ppp3cb, Ndufb11, Ankrd28, Hspa9, Fabp3, Etfb, Slc25a25, Kpna1, Hk2, Cmbl, Satb1, Echs1, Bnip3, Atp5f1e, Zbtb16, Cst3, Fmc1, Ndufb8, Hbb-b1, AI314180,
Ndufb5, Ybx1, Cbfb, Phkg1, Saraf, Ybx3, H3c14, Gyg1, Svil, Golph3, Cox6a2, Timp3, Acot13, Bckdk, Cnbp, Clip1, Mia2, Tpt1, Ppp1cb, Bcl6, H2af-ps2, Klf9, Pla2g12a, Pgam2, Idh3g,
Mbnl1, Art3, Ndufa9, Myh1, Psmc6, Tango2, Uqcrq, Ivd, Dusp1, Usp2, Nipsnap2, Sdhc, Atf4, Nr1d2, Apod, Bpnt2, Eif3j1, Sar1b, Pkia, Hsp90ab1, Gpx3, Acyp2, Ppp1r3c, Fkbp5, Tab2,
Aco2, Fth1, Ap1ar, Eif1, Uqcr10, Cpe, Suclg1, Actn3, Phyh, Uqcrh, Marchf6, Pdha1, Ndufa3, Zfand5, Cox17, Dvl1, Myoz1, Egln1, Phka1, Bmi1, Ndufc1, Art1, Lpin1, Alas2, Nr4a1,
Rab12, Zfp91, Tcea3, Cacna1s, Capn3, Mpc2, Ptp4a2
